Organism: Homo sapiens
Source: Enrichr library LINCS L1000 Chem Pert
Set type: genes differentially expressed after treatment with a drug or compound
Resource: https://clue.io/

Up-regulated or higher (22):
ALDOC, ALOX5, DHCR7, ERG28, ETV1, FADS2, FDFT1, GDF15, GNPDA1, HEY1, HPCAL1, IARS2, INSIG1, MAN2B1, MGP, NDRG1, POLD4, QPRT, SQSTM1, TCEAL1, VAT1, WIPI1

Down-regulated or lower (13):
- ADIRF (adipogenesis regulatory factor)
- CA2 (carbonic anhydrase 2)
- DICER1 (dicer 1, ribonuclease III)
- EFHD1 (EF-hand domain family member D1)
- GRB14 (growth factor receptor bound protein 14)
- HOXB7 (homeobox B7)
- ID1 (inhibitor of DNA binding 1)
- KIF20A (kinesin family member 20A)
- KLF4 (KLF transcription factor 4)
- SMAD1 (SMAD family member 1)
- STK39 (serine/threonine kinase 39)
- TMPO (thymopoietin)
- WFDC2 (WAP four-disulfide core domain 2)

Gene set: LJP005 MDAMB231 24H-YM-201636-3.33
